Organism: Homo sapiens
Source: Enrichr library LINCS L1000 Chem Pert
Set type: genes differentially expressed after treatment with a drug or compound
Resource: https://clue.io/

Up-regulated or higher (16):
RPP38, XBP1, C6orf62, ACKR4, CYP2A7, ATXN10, RAB31, CEACAM5, DSG2, TGFBR2, BSPRY, CD69, SYK, USP22, NCK2, PMM2

Down-regulated or lower (23):
- AGK (acylglycerol kinase)
- ANK2 (ankyrin 2)
- ATP2C1 (ATPase secretory pathway Ca2+ transporting 1)
- CCKAR (cholecystokinin A receptor)
- CDC42EP1 (CDC42 effector protein 1)
- CROCCP3 (CROCC pseudogene 3)
- DACT1 (dishevelled binding antagonist of beta catenin 1)
- DEFB1 (defensin beta 1)
- GPER1 (G protein-coupled estrogen receptor 1)
- IMPDH1 (inosine monophosphate dehydrogenase 1)
- KARS1 (lysyl-tRNA synthetase 1)
- LARP1 (La ribonucleoprotein 1, translational regulator)
- LSR (lipolysis stimulated lipoprotein receptor)
- MFNG (MFNG O-fucosylpeptide 3-beta-N-acetylglucosaminyltransferase)
- MYL9 (myosin light chain 9)
- OXCT1 (3-oxoacid CoA-transferase 1)
- TBX10 (T-box transcription factor 10)
- XPNPEP1 (X-prolyl aminopeptidase 1)
- ZNF783 (zinc finger protein 783)
- ZNF79 (zinc finger protein 79)
- ZNHIT2 (zinc finger HIT-type containing 2)
- ZNHIT3 (zinc finger HIT-type containing 3)
- ZNHIT6 (zinc finger HIT-type containing 6)

Gene list: CPC011 VCAP 6H-irinotecan hydrochloride trihydrate-10.0
